Gene set: Darinaparsin_NCI-H2030
Species: Homo sapiens
Database: Harmonizome dataset Tahoe Therapeutics Tahoe 100M Perturbation Atlas
Description: Darinaparsin perturbation in NCI-H2030 cell line (Tahoe Therapeutics)
Set type: drug perturbation
Association: gene-drug perturbation associations by differential expression of gene following drug perturbation
Measurement: gene expression by RNA-seq

Increased expression (100):
- PDE4D (phosphodiesterase 4D)
- PM20D1 (peptidase M20 domain containing 1)
- AKAP12 (A-kinase anchoring protein 12)
- GRAMD1B (GRAM domain containing 1B)
- HSP90AA1 (heat shock protein 90 alpha family class A member 1)
- HSP90AB1 (heat shock protein 90 alpha family class B member 1)
- ASPH (aspartate beta-hydroxylase)
- TXNRD1 (thioredoxin reductase 1)
- MT2A (metallothionein 2A)
- LDHA (lactate dehydrogenase A)
- CXCL8 (C-X-C motif chemokine ligand 8)
- TPI1 (triosephosphate isomerase 1)
- WWOX (WW domain containing oxidoreductase)
- MYH9 (myosin heavy chain 9)
- TPM3 (tropomyosin 3)
- BASP1 (brain abundant membrane attached signal protein 1)
- ANGPTL4 (angiopoietin like 4)
- TOP2A (DNA topoisomerase II alpha)
- TMSB10 (thymosin beta 10)
- NQO1 (NAD(P)H quinone dehydrogenase 1)
- FAM107B (family with sequence similarity 107 member B)
- DYNC1H1 (dynein cytoplasmic 1 heavy chain 1)
- STC1 (stanniocalcin 1)
- ROBO2 (roundabout guidance receptor 2)
- DST (dystonin)
- KYNU (kynureninase)
- SMOC1 (SPARC related modular calcium binding 1)
- PKM (pyruvate kinase M1/2)
- EDIL3 (EGF like and discoidin domains 3)
- PITPNC1 (phosphatidylinositol transfer protein cytoplasmic 1)
- FGB (fibrinogen beta chain)
- NTN4 (netrin 4)
- PFN1 (profilin 1)
- ENO1 (enolase 1)
- CALM1 (calmodulin 1)
- S100A6 (S100 calcium binding protein A6)
- MYOF (myoferlin)
- LAMB1 (laminin subunit beta 1)
- CYP24A1 (cytochrome P450 family 24 subfamily A member 1)
- VIM (vimentin)
- PDE10A (phosphodiesterase 10A)
- CMIP (c-Maf inducing protein)
- SYNE2 (spectrin repeat containing nuclear envelope protein 2)
- FTH1 (ferritin heavy chain 1)
- DOCK4 (dedicator of cytokinesis 4)
- PHLDB2 (pleckstrin homology like domain family B member 2)
- TPM4 (tropomyosin 4)
- ATXN1 (ataxin 1)
- SEMA3C (semaphorin 3C)
- PDIA3 (protein disulfide isomerase family A member 3)
- POTEF (POTE ankyrin domain family member F)
- ITGA2 (integrin subunit alpha 2)
- TFPI2 (tissue factor pathway inhibitor 2)
- PRDX1 (peroxiredoxin 1)
- IMMP2L (inner mitochondrial membrane peptidase subunit 2)
- NR4A2 (nuclear receptor subfamily 4 group A member 2)
- FTL (ferritin light chain)
- HNRNPA2B1 (heterogeneous nuclear ribonucleoprotein A2/B1)
- MSN (moesin)
- ACTR2 (actin related protein 2)
- NRG1 (neuregulin 1)
- EIF4G3 (eukaryotic translation initiation factor 4 gamma 3)
- HDGF (heparin binding growth factor)
- SRRM2 (serine/arginine repetitive matrix 2)
- FHIT (fragile histidine triad diadenosine triphosphatase)
- SVIL (supervillin)
- UTRN (utrophin)
- PLOD2 (procollagen-lysine,2-oxoglutarate 5-dioxygenase 2)
- LOC102724023 (glutamine amidotransferase class 1 domain containing 3B)
- BIRC3 (baculoviral IAP repeat containing 3)
- IL6 (interleukin 6)
- SON (SON DNA and RNA binding protein)
- NNMT (nicotinamide N-methyltransferase)
- NEGR1 (neuronal growth regulator 1)
- LDHB (lactate dehydrogenase B)
- MAP1B (microtubule associated protein 1B)
- PPP1R15A (protein phosphatase 1 regulatory subunit 15A)
- RPS12 (ribosomal protein S12)
- NUCKS1 (nuclear casein kinase and cyclin dependent kinase substrate 1)
- TRAPPC9 (trafficking protein particle complex subunit 9)
- FGA (fibrinogen alpha chain)
- SPTBN1 (spectrin beta, non-erythrocytic 1)
- VPS13B (vacuolar protein sorting 13 homolog B)
- MCFD2 (multiple coagulation factor deficiency 2, ER cargo receptor complex subunit)
- RPL3 (ribosomal protein L3)
- FLNA (filamin A)
- LAMC2 (laminin subunit gamma 2)
- MCL1 (MCL1 apoptosis regulator, BCL2 family member)
- ITGB1 (integrin subunit beta 1)
- TRIP11 (thyroid hormone receptor interactor 11)
- BNIP3L (BCL2 interacting protein 3 like)
- RPL18 (ribosomal protein L18)
- LAMC1 (laminin subunit gamma 1)
- KTN1 (kinectin 1)
- HSPD1 (heat shock protein family D (Hsp60) member 1)
- FOS (Fos proto-oncogene, AP-1 transcription factor subunit)
- PRKDC (protein kinase, DNA-activated, catalytic subunit)
- HNRNPA1 (heterogeneous nuclear ribonucleoprotein A1)
- TBC1D5 (TBC1 domain family member 5)
- EIF4G1 (eukaryotic translation initiation factor 4 gamma 1)

Decreased expression (100):
IGF2 RBM39 ZFAND3 HSPA5 KDM3A PUM2 PARD3 WDR43 WAC TBL1XR1 ANKRD11 USP3 FBXO11 PPP2R2A MARCHF6 AP2B1 PTMA GAPDH MKLN1 ERBIN RAB1A ZNF207 SMURF2 MAP4K5 TPT1
FOXO3 NOP58 CCNL1 PTK2 EIF1 FMNL2 FUS MLLT10 MATR3 RBPJ RPS29 CNOT1 DYRK1A ERO1A UBE2D3 RNF145 RICTOR PPP6R3 RPL35A PUM1 TLK1 KHDC4 TM4SF1 HNRNPC UBR5
COPA ZNF292 CFAP73 ADAM17 ITCH RBM25 CYRIB FNBP1L SLC2A3 EWSR1 POLR2A MARK3 GLG1 MAPK8 KMT2E TRA2A QKI RPL38 TRPC4AP CTBP2 WTAP SAMD4A RLF ECT2 RBM33
TRIO DIP2B SRGAP1 ARID2 NEK7 EIF3H UGCG BHLHE40 DHX15 FAM168B STRN3 SREBF2 PPP2R5E RPS21 DENND4A IER3 ARIH1 TFG BIRC6 HNRNPH1 ARID4B AGFG1 HIF1A MTMR3 RHEB
